Organism: Homo sapiens
Source: Harmonizome dataset LINCS L1000 CMAP Chemical Perturbation Consensus Signatures
Set type: small molecule perturbation
Association: gene-small molecule associations by differential expression of gene following small molecule perturbation
Measurement: gene expression by L1000 assay

Increased expression (262):
DNAJC22 SHANK1 SLC6A7 LGI2 S100A4 SECTM1 HILPDA ZC4H2 COL19A1 PDE11A RBM4 MRPS10 COMMD3 CRIP1 PCDHA3 GKN1 SRY CDK5 HOXA2 MEGF6 CDK20 CYP4F11 CCRL2 IFT56 PLEKHH3
SLC29A1 H1-4 RPAIN EGLN3 SLC13A2 GCK SOSTDC1 NXPH4 NKX2-5 AARSD1 RNF25 TIMM8A CCDC134 CACNA1F MR1 RRP7A COL13A1 DPEP2 DGKQ CORO2A LIAS RIPOR1 GPR88 ADCY2 VILL
GINS4 PRLH DUS2 ADK PGGT1B FGF3 PYCR3 MUSK QRSL1 PDE1B H2AC14 PDK1 TBX5 NXPH3 SLC11A1 TMEM134 KLHL1 FGF8 PCYT1A DYRK4 SEC14L2 COQ3 TAPT1 ANKRD40CL MRPS18A
ARRB2 PCDHA5 S100A3 PAX7 SLC30A10 GADD45G ANXA10 NR0B1 C17orf75 ANG CLDN18 KRT36 MARCO PITX1 CCK FXYD3 CBY1 GSTO1 SLC25A20 IDI2-AS1 RLBP1 CCS IGFBP3 UBE2L6 HOXC5
OPRM1 TBX1 JPH2 WNT16 CIAO1 MTMR11 MTA2 AP4M1 ARNT2 NAGK RPS6KB2 CACNA1E CIAO2B MLN UXS1 KRT33A LRRC49 POLR1C FCRL2 PDC CHRNB1 TMSB10 ATRAID KRT20 GNB1L
TIMM50 TAFAZZIN H2AC8 OR10C1 CD52 EIPR1 WNT1 TRMT2A SNRPD3 MAD2L1BP TRNAU1AP TMEM161A CETN2 SPOCK3 CRYL1 PXMP4 ZNF576 TCP11L1 COQ6 PYGO1 EHBP1L1 GAST CRELD1 BCO1 SACK1E
CALML5 PPID MCPH1 H2AC13 STYK1 SEMA7A TFDP2 LMO1 PTK6 VIPR2 VAMP5 CD1B RPS27 DPY19L1P1 CD1E H4C7 EFS TM6SF1 STOML1 PRRX2 SMPD3 HSF4 PRKAG2 PAK6 LIPF
ACOT11 CABP2 RXRG TDRKH MANBA APOBEC3C OCM2 IL36R GPR25 ABCG2 AGK FEZ2 UBE2E3 KREMEN2 HEMK1 PDLIM1 H1-3 NIP7 EIF2B3 CA5A DOT1L CHCHD2 THRB EFHC1 H2AC18
SPEG LRRC31 TM4SF5 TFF2 H3C1 POF1B RPS4X GDNF PTENP1 SLC14A2 TSN LY6H PIGL LYZ RORC CYBRD1 SNN FOXC2 CEACAM4 LFNG AGRP BTNL8 PPCS DMP1 STYXL1
ABCC8 RPL27 ACYP2 SCRT1 SULT1A1 PREB DGUOK FBXL6 STAT2 SLC25A22 MST1R ADGRB2 BLVRB DSG1 EPHB6 CLCN2 CRYBA1 GNG4 SH3BGR CLDN15 GNPDA1 NUDT2 COA1 OR10H2 DGCR6L
ECH1 OSGEP KRT34 SLC2A6 DIDO1 RAB30 SPMAP2 ALOXE3 FCMR IFNGR2 TRMT2B SRCAP

Decreased expression (270):
USP22, SNX19, RPRD2, HS3ST3A1, ZEB2, AREL1, ARID4A, MED13, ZBTB38, FBXO21, EPB41L3, APPBP2, TYMS, MAML1, SASH1, EPOR, GLDC, ZNF318, HIF1A, SLAMF1, RBM12B, H2BC12, USP32P2, ATMIN, G3BP1,
PCF11, BCOR, XPO7, SGPL1, FAF2, ICE1, STAU1, NOL9, TAF5L, FAM168A, ATXN7, IL1RAP, CDH2, HELZ, LAT2, LRRC40, NID1, HECTD4, DNMT3B, BPTF, CPNE3, SLC9A8, EGFR, ZCCHC14, ADGRL2,
TBK1, EPB41L2, PARP1, SETD5, MYCBP2, GOLGA8A, VPS13B, SMC3, SYNJ1, CLDN10, CREBBP, SECISBP2L, UBXN2B, PPP4R1, RC3H2, DROSHA, BCL2, SMARCA4, SETD1B, SFPQ, RBPMS, DYNLL1, VAPA, NRIP1, GUCY1A2,
PABPC3, AMOTL2, MFHAS1, CDK13, HERC1, TNFRSF10B, RNF19B, ZMPSTE24, HSPA2, STS, TMEM260, ZBTB7A, SPINT1, ZNF257, PI4KB, SIK2, RBBP8, CPSF6, KMT5B, ZFYVE26, TOB2, RNF4, TAF1D, SPOCK1, EVC,
TRIM8, MMP2, PSMG2, POU2F1, SERPINB4, OXCT1, STIP1, ANKRD10, MTHFD1, NPC1, RNPS1, AIM2, TARS1, RIN2, SMG5, EXD2, PRKDC, SOS2, CELF2, CDH3, PSME3, RBL2, BRPF1, KIF16B, DAAM1,
RAB2A, PKD2, PURA, TOP2A, RAP2A, GOLPH3, ARHGEF12, FRAT2, HERC2, PIK3R1, RECK, PPM1D, TAF4, ZNF443, CSE1L, MTOR, UBE2Z, PRRC2C, GSK3B, SPEN, PIK3CD, ADAMTS1, GBF1, SHLD2, RB1CC1,
LTN1, AP3D1, MAPK1IP1L, SLIRP, ECSIT, CH25H, RABGAP1, ACBD3, IMPDH2, VTI1B, SRSF11, TM9SF2, BAZ2B, CHD8, PIK3CG, TFCP2, FAM110B, MCM4, PEBP1, FOXO1, APC, PAX8, MKNK2, WEE1, BRD1,
TSC1, TLE4, GON4L, RAP2B, ADAR, SLC23A2, PTBP1, PHLPP1, SMG7, PSEN1, PBRM1, PARP2, NUP210, LAMP3, KPNA2, CHSY1, USP48, FBXO34, KMT2A, OGG1, PNMA1, ATG9A, SUSD6, EHD3, CLINT1,
ADAMTS5, TMEM115, EFNB2, GRAMD1C, CHRNA10, GAREM1, IKZF4, BACE1, MPZL1, INSR, CSTF3, RPL23AP32, SUPT16H, CREB5, WDR44, NFAT5, HERC6, SLC24A3, NCAPD3, UBP1, JRKL, CHD7, SMARCC2, DENR, RECQL,
AVIL, FZD4, ACVR2B, DZIP1, PLXNC1, FOSB, SGMS1, FLRT3, UBE4A, ZCCHC24, TARBP1, ZNF217, PPP2R2A, MSH6, PSG4, CTCF, YLPM1, RNF220, MFAP1, ZNF208, SNW1, GMEB2, STAG2, CYRIA, PIK3R4,
SIRT1, ZCCHC2, TEK, LARP1, ATG14, FOXN3, DMD, RERE, DEFB1, ST6GALNAC2, ABCC5, PPP2R5E, AP2M1, TBC1D4, DNM1L, TTC28, PAPOLG, DTX4, DALRD3, IFI44L

Gene set: BRD-K05950670
